# CPC005 VCAP 24H-ro 90-7501-10.0

Organism: Homo sapiens
Source: Enrichr library LINCS L1000 Chem Pert
Set type: genes differentially expressed after treatment with a drug or compound
Resource: https://clue.io/

Up-regulated or higher (21):
ABCA5, ACOX1, ADAMTS8, AKR1C2, DPYSL4, ESR1, GOLGB1, HOXB8, ITCH, ITGA8, MAP2K2, MTMR7, NCR3, NPAS2, PAK4, PLCB3, RPS16, SPAG4, TBC1D9, TBPL1, TCP10L3

Down-regulated or lower (8):
- CORO1A (coronin 1A)
- ZNF451 (zinc finger protein 451)
- CROCC (ciliary rootlet coiled-coil, rootletin)
- NPR1 (natriuretic peptide receptor 1)
- COMMD8 (COMM domain containing 8)
- JADE2 (jade family PHD finger 2)
- CCDC30 (coiled-coil domain containing 30)
- RBM6 (RNA binding motif protein 6)
